Organism: Homo sapiens
Source: ChEA3 benchmark signatures
Content: genes that go up after a single transcription factor is knocked out, knocked down or overexpressed (GEO study)

Genes (415):
CAMK2N1, DST, COL4A2, ANKIB1, ACTB, PARK7, EIF1AX, FBN1, HSP90B1, PGAM4, NR3C1, PPP1R12A, CSDE1, CCT7, SLC35E3, SHTN1, APLP2, RAB8B, SETD7, TIMP3, LGALS1, SESN3, CSNK2A2, PALM2AKAP2, MFAP3L,
CALD1, CALM1, TPT1, COL4A1, GMFB, EIF5B, DENND2A, ANKRD13A, MPRIP, SH3BP5, OGA, MYL6, COPS6, LONRF2, COTL1, FLNB, HNRNPUL2, CALM2, SURF4, L1CAM, UBXN4, APP, YWHAZ, MACF1, SRP68,
RHEBP1, TNPO1, SSB, AHNAK, MAP4K4, LMAN1, CLSTN2, SACS, GJB2, CALU, PTMS, CADM1, CAVIN1, LAMP2, AKAP9, DLGAP5, BEX3, ARCN1, TPM1, PDAP1, UCHL1, WDR1, GLO1, LUZP1, PCMT1,
USP9X, CTTN, GOLGA4, THBS1, VLDLR, GALNT2, CSNK1A1, TCP1, MAT2A, CDK6, PEA15, NRIP1, MTPN, RPL11, DUSP4, PGK1, ATP6V0E2, CRIM1, TPM3, CALR, HIF1A, FDFT1, P4HB, LAMP1, IL6ST,
LOC102724594, LARP4, RPS6KA3, PSMD1, PLK2, SND1, SEC61G, MORF4L2, FBXO32, DDX3X, ATRX, LDHA, EPRS1, MYH9, PTGES3, TOP1, FGF23, SCRN1, ATP2B1, ATP13A2, CYLD, CD63, CLTC, COL14A1, SNRNP70,
SLC7A5, UBE2J1, DNAJB1, HDAC1, OSTM1, EFR3B, DLD, YME1L1, UBB, FILIP1L, TCAF1, CNOT12, TCEAL9, TRIP12, GFPT2, HNRNPU, GAP43, NR2F1, ANXA1, RPL7, RANBP10, MEST, KTN1, NUCLEOLIN, DDX17,
HSPA4, OGT, EIF4G2, MAP1B, PDE1C, ATP6AP2, CNN3, MSMO1, EIF2S3, NRP1, HOMER2, INSIG1, TAX1BP1, EML1, SRSF3, SLC5A3, HOOK1, MTRNR2L8, RAB1A, ACSL3, VOPP1, XRCC6, DMD, SHROOM2, ZC3H7B,
MORF4L1, RGS16, UBE2H, SUMO2, ERRFI1, CCN1, CYCS, SMARCA1, NOMO1, ARHGAP29, YWHAG, CGNL1, RNASE12, SERBP1, SPARC, CANX, BAZ1B, TXNRD1, PDIA3, EGFR, CAP1, MXRA7, PRKAR1A, RBM25, CHCHD2,
MRPS6, COPB2, TEX2, IGFBP5, ACSL4, B3GNT5, RDX, ACTR3, RNASE1, GALNT5, DNAJA1, HSPH1, SYTL2, UBE3C, TACC1, SSR3, COL6A2, ADAM9, JUN, MSN, ANLN, SEPTIN11, EIF4G1, ENO1, PDPN,
KPNA4, MICOS10, SUMO1, DDX5, HDLBP, NPM1, FOSL2, MT-ATP6, KIF5B, HYCC1, PTGFRN, KPNB1, CALM3, SERPINH1, SYNJ2, YWHAE, HSPD1, SCGB1D1, ATP1A1, MRFAP1, CCND1, ARF4, FLNA, SEMA3A, HSPA8,
EIF4A2, ZNF217, SUPT5H, UBE2S, HNRNPAB, ELOVL5, PRDX1, HMGCR, PARP1, FRMD4A, CBX1, RPS14, DYNC1LI2, GALNT18, POLR1G, NIBAN2, JAG1, NRCAM, ITGB1, HSPA9, TMED2, RAI14, NSDHL, CUL4B, OAZ1,
SEC22B, PLS3, HSPA5, YES1, IDS, CTNNB1, MTDH, CYP51A1, ARPC5, CLIC4, SRSF9, ARMCX3, NOMO2, SDC4, PPP1CB, MAMDC2, EIF6, TPM4, NF2, PGM2L1, GNAI2, CRTAP, SH3GL1, MYOF, TRIM44,
GJA1, IGFBP3, HMGN1, EPHA2, HLA-B, IRAK1, BSG, PRKCB, RPL22, CASK, YWHAQ, RPS4Y1, FAM3C, COPA, RCN1, HSP90AB1, CORO1C, YBX1, FSTL1, KDELR2, METAP1, ACTN1, CDC50A, CKAP4, B2M,
PABPC1, FNDC3B, BANF1, PKM, PPIA, EIF5, AZIN1, HNRNPL, VCL, DUSP6, HLA-A, MTRNR2L1, MAPRE1, LMNB2, CD44, CDC42, LRRC17, ANXA5, USO1, CSRP2, RHOA, LAMB1, TMX3, RGPD6, TRIM56,
TMT1B, ITGA7, TNFRSF10B, MLEC, CCT6A, YKT6, ENC1, RNF19A, ACTR2, DSTN, CAPZB, TEAD1, PLPP6, COL6A1, LMNA, PFN1, H3-3A, HSPE1, LAPTM4A, GTF2I, PTPN14, GOLGB1, UHMK1, CAPN2, HSP90AA1,
MAN2A1, TMSB4X, SCG2, IQGAP1, AKAP12, YWHAB, STIP1, ASS1, SERF2, NPTX2, TMEM123, AP1S2, TPI1, EIF3B, SLC22A5, AP2M1, PTPN12, GOLGA3, MT-ATP8, SHC1, EIF2S2, TM9SF3, SLC3A2, CCL2, RANBP2,
RPS27L, UGCG, TMEM132A, NES, COL5A2, PDIA4, STAU1, CAPZA2, OPTN, MTRNR2L12, PLEC, LARP1, ITGB8, BCAP31, ARL4C

Experiment: ASCL1 KO G523NS HUMAN GSE87617 RNASEQ UP
